CELF1
Homo sapiens, Harmonizome dataset CM4AI KOLF21J CRISPRi Gene Perturbation Atlas

CUGBP, Elav-like family member 1. Members of the CELF/BRUNOL protein family contain two N-terminal RNA recognition motif (RRM) domains, one C-terminal RRM domain, and a divergent segment of 160-230 aa between the second and third RRM domains. Members of this protein family regulate pre-mRNA alternative splicing and may also be involved in mRNA editing, and translation. This gene may play a role in myotonic dystrophy type 1 (DM1) via interactions with the dystrophia myotonica-protein kinase (DMPK) gene. Alternative splicing results in multiple transcript variants encoding different isoforms. [provided by RefSeq, Jul 2008] (NCBI Entrez Gene Database, 10658)

Set type: gene perturbation
Association: gene-gene perturbation associations by differential expression of gene A following perturbation of gene B
Measurement: gene expression by RNA-seq

Increased expression (244):
NEU4, NOTUM, ZNF556, LGSN, MS4A15, ACE2, ACVRL1, F2, MS4A3, DRGX, PNPLA1, C6, GABRA1, ATP2B3, SHCBP1L, GPR20, GIMAP4, SLC23A3, SAA4, UNC45B, OTUD6A, OSTN, SPINK14, MYPN, DBH,
APOA5, IRX4, TMPRSS3, CACNG3, NLRP6, NLRP5, CHRDL2, SNAI2, IL23R, TAS2R19, ACOT12, KL, CLEC6A, RNF39, PNLDC1, UGT2B4, LY6K, SDC2, TMPRSS7, ADH1B, KCNG2, TAS2R5, NTRK1, PIGZ, CST11,
CD93, LRIT3, OR2A14, SLC5A9, USP26, ELAVL4, ATP13A4, ZSWIM2, TEX101, CLDN9, DEFB1, PCDHB13, RHOXF2, MTNR1B, CKM, SLC35D3, DMBX1, SLC26A9, SH2D6, OR2AG1, UCP1, APOBEC1, PRR18, FAM156B, OLIG2,
SULT1A2, C6orf118, RNF113B, GRXCR2, IL22RA1, PGAM4, MAGEA2, ZNF575, MUC6, OR2A42, TLR2, UBL4B, HORMAD1, TUBB1, SMLR1, NIPAL4, C8B, ITGA11, LOC124901449, TH, RASL11A, AMN, TMEM273, PLAC8, OTOP2,
PTPN22, CATIP, ZCCHC12, CPA4, BNIP5, CYS1, ENTPD3, C2CD4D, PCDHGA3, URAD, DYNLT4, TIPE2, H2BC17, CTSW, CPN2, SPMIP9, PLA2G5, DRC11L, DRC7, SRD5A2, SLC36A2, LY6G6C, CFI, SERPINB5, KLHDC1,
SLC35F2, CTSF, IHO1, C4orf54, MOS, RPS21-DT, MYLK2, GSC2, MYADML2, SLA, KRTAP5-11, ACSM2A, PTCRA, ZBED8, HBG2, GBP4, GLT6D1, HAO2, CD177, CES4A, TCF21, PNLIPRP3, ABCD2, TAF9B, SSX3,
PF4V1, FMOD, PPP1R3G, SLX1B, OTOGL, MYH6, FOXP3, CPO, SMIM22, GNGT2, H2AC6, CBLIF, TUBA8, RAD51AP2, UBQLNL, ADGRA1, RSPH10B2, RNASE11, WFDC6, GRIN1, ERICH6, MR1, TTBK1, CABP7, TFAP2A,
SPINK9, ZNF132, NECTIN4, MYOCOS, C16orf54, SPNS2, TTLL9, UQCC3, CPEB1, TGFB2, STX1B, ST13, SENP7, ESR2, NPM3, MCFD2, KCNJ3, UBAP1, TICAM2, RPS5, SKA2, SCN9A, MTMR9, JARID2, POLG,
PLSCR2, PLAT, UBE2C, LTB4R, FGFR3, EHBP1, GTF2A2, RAP1GAP2, PDE11A, TCEAL5, LAGE3, ZNF573, SEL1L3, SCAND1, PRPF4, AXIN1, TPMT, TK2, PKP1, CD27, SMIM17, PXDC1, PRDM16, TIE1, TNFRSF13B,
ERCC2, STC1, CLASP2, DIRAS1, SKIL, BRME1, SMIM1, PRX, AIG1, VPS37A, PDLIM4, WFDC10B, PINX1, PRODH, CFAP210, TMEM127, ZC3H18, DYSF, NT5DC3

Decreased expression (105):
- AIFM3 (AIF family member 3)
- CXCL17 (C-X-C motif chemokine ligand 17)
- EBI3 (Epstein-Barr virus induced 3)
- ALDH1A1 (aldehyde dehydrogenase 1 family member A1)
- HBQ1 (hemoglobin subunit theta 1)
- GGN (gametogenetin)
- DNAH6 (dynein axonemal heavy chain 6)
- PADI3 (peptidyl arginine deiminase 3)
- TSKS (testis specific serine kinase substrate)
- ESR1 (estrogen receptor 1)
- UACA (uveal autoantigen with coiled-coil domains and ankyrin repeats)
- PLGLB1 (plasminogen like B1)
- ECM1 (extracellular matrix protein 1)
- CNGA4 (cyclic nucleotide gated channel subunit alpha 4)
- TUBA3D (tubulin alpha 3d)
- TP53INP2 (tumor protein p53 inducible nuclear protein 2)
- PCDHB10 (protocadherin beta 10)
- KCNJ4 (potassium inwardly rectifying channel subfamily J member 4)
- SLC16A6 (solute carrier family 16 member 6)
- MYCT1 (MYC target 1)
- CYP2A13 (cytochrome P450 family 2 subfamily A member 13)
- SLC5A11 (solute carrier family 5 member 11)
- TXLNB (taxilin beta)
- UPK3B (uroplakin 3B)
- TMPRSS11D (transmembrane serine protease 11D)
- SYCE3 (synaptonemal complex central element protein 3)
- CRYGN (crystallin gamma N)
- AKAP3 (A-kinase anchoring protein 3)
- SPDYE6 (speedy/RINGO cell cycle regulator family member E6)
- CAPN11 (calpain 11)
- NGB (neuroglobin)
- EBF2 (EBF transcription factor 2)
- TMEM40 (transmembrane protein 40)
- ADH6 (alcohol dehydrogenase 6 (class V))
- ZNF600 (zinc finger protein 600)
- FLRT3 (fibronectin leucine rich transmembrane protein 3)
- RIBC1 (RIB43A domain with coiled-coils 1)
- PLN (phospholamban)
- C2orf72 (chromosome 2 open reading frame 72)
- OPRM1 (opioid receptor mu 1)
- GJC2 (gap junction protein gamma 2)
- BHLHA15 (basic helix-loop-helix family member a15)
- CCDC177 (coiled-coil domain containing 177)
- SPHKAP (SPHK1 interactor, AKAP domain containing)
- TEX11 (testis expressed 11)
- UGDH (UDP-glucose 6-dehydrogenase)
- MAMLD1 (mastermind like domain containing 1)
- FAM163B (family with sequence similarity 163 member B)
- SLC47A2 (solute carrier family 47 member 2)
- SPATC1 (spermatogenesis and centriole associated 1)
- RAD21L1 (RAD21 cohesin complex component like 1)
- CD248 (CD248 molecule)
- RABGGTA (Rab geranylgeranyltransferase subunit alpha)
- CSF2RA (colony stimulating factor 2 receptor subunit alpha)
- NUDT17 (nudix hydrolase 17)
- ZC3H12A (zinc finger CCCH-type containing 12A)
- PLIN2 (perilipin 2)
- OGA (O-GlcNAcase)
- NLRP2 (NLR family pyrin domain containing 2)
- EFTUD2 (elongation factor Tu GTP binding domain containing 2)
- SOX11 (SRY-box transcription factor 11)
- NSUN6 (NOP2/Sun RNA methyltransferase 6)
- APOBEC3F (apolipoprotein B mRNA editing enzyme catalytic subunit 3F)
- PCK2 (phosphoenolpyruvate carboxykinase 2, mitochondrial)
- FLNA (filamin A)
- SCUBE1 (signal peptide, CUB domain and EGF like domain containing 1)
- FRMD1 (FERM domain containing 1)
- KATNAL2 (katanin catalytic subunit A1 like 2)
- PRXL2A (peroxiredoxin like 2A)
- SLC38A4 (solute carrier family 38 member 4)
- ANKRA2 (ankyrin repeat family A member 2)
- RIMOC1 (RAB7A interacting MON1-CCZ1 complex subunit 1)
- DNAH2 (dynein axonemal heavy chain 2)
- UFSP1 (UFM1 specific peptidase 1)
- MEI4 (meiotic double-stranded break formation protein 4)
- MAGEH1 (MAGE family member H1)
- CRMP1 (collapsin response mediator protein 1)
- AP1S1 (adaptor related protein complex 1 subunit sigma 1)
- CELF1 (CUGBP Elav-like family member 1)
- FBXO16 (F-box protein 16)
- DOCK1 (dedicator of cytokinesis 1)
- SLC2A10 (solute carrier family 2 member 10)
- ZFP36 (ZFP36 zinc finger CCCH-type)
- PDE1C (phosphodiesterase 1C)
- ARID5B (AT-rich interaction domain 5B)
- COMTD1 (catechol-O-methyltransferase domain containing 1)
- CHL1 (cell adhesion molecule L1 like)
- CA9 (carbonic anhydrase 9)
- ANKRD6 (ankyrin repeat domain 6)
- SLC10A7 (solute carrier family 10 member 7)
- SCN1A (sodium voltage-gated channel alpha subunit 1)
- BCL2L2 (BCL2 like 2)
- UNC5C (unc-5 netrin receptor C)
- KLHL15 (kelch like family member 15)
- SLC41A3 (solute carrier family 41 member 3)
- HCN3 (hyperpolarization activated cyclic nucleotide gated potassium channel 3)
- VAMP7 (vesicle associated membrane protein 7)
- KPNA3 (karyopherin subunit alpha 3)
- GRIN2D (glutamate ionotropic receptor NMDA type subunit 2D)
- RNF144A (ring finger protein 144A)
- SENP6 (SUMO specific peptidase 6)
- RNF175 (ring finger protein 175)
- ITPK1 (inositol-tetrakisphosphate 1-kinase)
- R3HDM2 (R3H domain containing 2)
- LRP10 (LDL receptor related protein 10)
